Organism: Homo sapiens
Source: KEA3, L1000FWD kinase drug targets library
Content: genes that change under drugs that target the kinase (L1000)

Genes (412):
CYP4B1, PDLIM5, OXA1L, PEG3, AK4, SHOX2, PTGER3, MAGEA5P, PPFIA1, EPAS1, SCAMP1, PLAAT1, TCEA2, CHI3L1, KAZN, S100A14, BTBD3, QPRT, OASL, KDELR3, NEDD9, ZBTB18, SEL1L3, ARMCX2, GYG2,
GLS, SLC16A1, APBB2, FOSL1, NAT1, SLC43A3, CHI3L2, SSX2IP, ARHGAP29, SPRY2, STK39, PDZK1IP1, LAPTM5, MAN1A1, IL32, TMED3, SFTPA2, TSC22D1, RGS5, SFTPC, SLAMF7, SSR1, FKBP1A, WNT5A, CSNK1A1,
MMP11, SDHD, QSOX1, TNS1, MAVS, TMEM100, RNASE1, SPARC, ADH1C, SFTPB, LYST, AKR1C3, XBP1, CHST15, CCND2, SLC6A14, NDUFAF3, HAMP, PBX1, CXCL12, SPART, MSMB, EIF4G1, CYTL1, CHRDL1,
CPA3, TCEAL2, LIMCH1, LTF, LEF1, H2BC4, PCDH9, CTTN, EIF1AY, SORL1, HEY1, SPOCK1, COL1A1, EPHA3, SLC16A4, LBH, SCRN1, ENPP1, DCN, ICAM1, CTSC, PKIA, IFI27, STAG2, DNAJB1,
EFNB2, ANP32A, STK26, SLC25A4, CST7, TPD52, IGFBP3, MME, DRAM1, TNFSF10, THBS1, PHGDH, RCAN1, GNAS, PICALM, TLE4, GTF2H2B, PAPOLA, CPE, ITPA, CCP110, CXCL8, RPS4Y1, IGF1R, ADH1B,
BTG3, RBCK1, ABCA8, KCNE4, TLK2, DKK3, FGB, IDH3B, FNDC3B, PGRMC2, TANK, S100A9, TBL1X, FKBP11, EI24, ALDH5A1, SEC24D, HMOX1, LAMC2, CLIC5, MEF2C, TNFAIP8, CREB3L2, TRPC1, IL6,
PSMD4, NARS2, CSNK2A1, DOP1B, ANK3, MAGT1, MFAP5, COL6A1, TCF25, HSPA6, IFIT3, SQOR, SS18L1, MAGEA1, SLC1A4, PTGER4, EMP1, PEBP1, DAPK1, ISG15, PCGF2, ITPR1, IFI30, HEG1, MLX,
KRT14, CLIC3, GTPBP3, IFITM1, P4HB, KRT5, HSP90AA1, SFN, EIF2AK3, NEFH, LRRC8B, ATF5, PLA2G2A, CDK14, TMEM47, CLDND1, HLA-DQB1, YWHAZ, PLEKHB1, CEACAM6, FST, SLC5A3, PAXBP1, KPNB1, EMP2,
ADD3, AADAC, WWOX, DUSP4, NSFL1C, LAMP2, ID4, INHBE, MRPL34, NOP56, CNN1, COL4A5, CD14, UCP2, CRIM1, TFAP2B, PYCR1, STMN2, DSE, KRT15, DDX3X, FBN2, SNRPB, SCUBE2, CCL5,
COL6A2, PLIN3, PIM1, CALR, GLUL, PDE8B, UBE2S, ENAH, SUPV3L1, CYTIP, GDE1, P3H2, RNF167, SLC7A1, CXCL3, PPP2R1B, SOCS1, MAFB, SPINK1, CRNKL1, AGRN, RHOB, MTHFD2, PFDN6, CYLD,
TMEM97, PANK2, PHACTR2, MATN2, LOX, ATM, GOLGA8A, PLOD2, KRT19, ALDOA, CITED2, SERPINF1, PSPH, LGALS3, CD46, ACKR3, NIBAN1, MRPS30, MXRA7, CDK1, FARP1, MT1E, TGFA, MKKS, SPP1,
MUC5AC, NR3C1, BICC1, MKNK2, PDCD4, RBM3, FGG, POLE2, WFDC2, F2R, IDH3A, QKI, PLPP1, CDH6, DDX3Y, MAGEA12, TTC3, IGFBP2, HPGD, MTUS1, ORAI3, FAR2, ALDH3A2, HSPD1, DLK1,
ALG8, AQP3, RBPMS, ATP8B4, DPYSL3, CD163, SULT1C2, ZW10, HSPA1A, UTP14A, PTGDS, CXADR, GAS7, MMP9, VEGFC, SCGB2A2, NTS, PCOLCE, IDO1, MELK, CYRIA, LITAF, PTGIS, FASTKD5, SLC4A4,
SERPINA5, GULP1, FTO, TBC1D4, CALB1, OXTR, GOLM1, ROBO1, CSGALNACT1, RAB29, TM4SF1, ARHGAP15, TNS3, DEPTOR, PIP, AHSA1, CDC42BPB, SLC26A2, HOMER3, DDC, MAGEA6, KCTD12, COL10A1, TPST2, ALDH18A1,
CHORDC1, CDC25B, QDPR, ZNF586, HERC6, DUOX2, XIST, KLF5, CLDN1, PERP, F12, PCK1, SEC63, CLDN7, TESC, GPRC5A, SMC1A, PPP1R13B, ITGAV, MLPH, OBSL1, MAGEH1, NRN1, LYZ, PDLIM7,
POPDC3, HSPH1, HP, CYP1B1, FBXO11, PDGFC, JCHAIN, STC2, PCNA, CBS, DLAT, KCNJ16, ANKRD10, HTATIP2, ENPP2, STX1A, IQGAP1, TRIM22, SNHG14, CEBPD, NEAT1, CSRP1, TUBB, SH3BGRL, MYO1B,
PLPP3, MAN1B1, S100A8, TXNIP, KDM5D, STXBP2, CCPG1, HNMT, TGFB1, SUCLG2, TCF7L1, MAGEA3

Set: MAPK8 CPC014 SKB 24H:BRD-K73982490-001-01-1:10
